MTCL1
Homo sapiens, Harmonizome dataset CM4AI KOLF21J CRISPRi Gene Perturbation Atlas

microtubule crosslinking factor 1.  (NCBI Entrez Gene Database, 23255)

Set type: gene perturbation
Association: gene-gene perturbation associations by differential expression of gene A following perturbation of gene B
Measurement: gene expression by RNA-seq

Increased expression (268):
ITGBL1, FAM209A, VAX2, COL17A1, MUC22, TMPRSS7, LAMA4, RHCE, AGAP2, GABRR3, TMEM213, LRRC32, DCAF12L2, PCDHB15, FZD9, DCLK2, ALOX15, COL20A1, CLEC4D, NFIC, TEX46, NCCRP1, KCNIP3, PNMA8C, PSCA,
PRDM1, LOC107986837, SLC10A6, GSG1, SFRP5, ERAP2, DOC2B, NPIPA7, SPAM1, BYSL, ROBO4, PTX3, LIPH, IRX3, SLC6A4, ABHD15, SRL, ACOT12, TMEM141, LHCGR, B3GNT8, GYPB, STKLD1, CD6, CASP5,
ZBTB42, OLIG3, HAS1, MSC, TUBB1, CCSER1, PRODH, TAL2, RFPL2, UBE2U, EPHX4, LCN15, NUDT18, SLC25A45, GJB3, UCP1, HBA1, PAX3, PAX7, FAM90A1, RGPD4, TRPV5, LOC124901872, VSIR, PTH1R,
C3AR1, OPRM1, DUSP8, FIMP1, ADRB1, ASB5, RDH8, BDKRB1, MYL10, VEGFD, GBA1, VXN, LRTM3, CATSPERT, SPMIP1, SPMIP9, LITAFD, C17orf113, MINDY4B, IHO1, DNAAF6, H2AC1, FNDC11, TSPAN1, PARVG,
MC1R, UROC1, CD79A, CLEC3A, IRF5, STAR, TFPI, RAB44, LIPJ, ISM2, P2RY2, OVOL1, GLIPR1L2, CELA2A, OSTN, SLC22A1, POU2F3, PCDHGC3, ASIC4, GDF6, SHC4, VCX3B, PGA5, RBM44, UTS2,
GPR6, PTGS2, FAM151A, TBPL2, PMP2, WFIKKN2, LRRC43, DMRT2, SHOX2, AMH, RBM24, NLRC3, ANKRD62, GPR61, SLC38A3, GAS2L2, GPR150, CHAD, CLUL1, CLCA2, GH1, DBX2, SEL1L2, TMIGD3, ITGB2,
C11orf96, RASGRP3, SLC6A17, HAVCR1, FAM177B, HKDC1, SLC11A1, APOC2, TEKT5, PSKH2, MUC19, PDZRN4, ADAM8, CNTF, CRYBB3, CPSF4L, NOX3, LY96, VSTM1, PHOX2A, SLCO2B1, DCDC2B, WFDC6, TRIM55, IL17B,
EIF4E1B, SPAG8, LGALS12, EOMES, ZNF804B, ACRBP, CCDC83, PCDHGA11, SFTA2, DEFB105A, UPK1A, CPLX4, SP6, CFB, CSNK2A3, CHRNB2, SPACA4, RAD9B, LOC105378220, THEMIS, SMCO3, BPIFC, SLX1A, IFNK, ACAN,
TCN1, OXER1, CCNO, NLRP6, LOXL4, SESN1, SLC51B, WNT4, CD8A, ZC2HC1B, PITX3, SPON2, LTC4S, ZNF628, MPI, BAZ1A, TMEM175, KDM6A, ZNF747, TGIF1, ZNF34, CEP44, FAM3C, LYPD6, PLA2G7,
RASSF3, SMAD4, SAXO5, SULT1C2, IMPA1, SLC25A1, ZNF691, GNA14, SP140L, SMPD3, ARL13B, ADORA1, KLF16, NUP205, PRKCQ, PTAR1, SLC1A6, RIMS1, NMNAT3, PPM1M, ENPEP, PKN3, LRP2BP, EIF5, CRTAP,
ETFDH, TJP3, TIGAR, ZNF500, DDX31, WASHC2C, RPL4, G2E3, SEMA6B, ZNF638, CNRIP1, NEK11, FOXP4, TNFRSF21, SFMBT2, DNAJC13, PLAU, VAPA

Decreased expression (118):
FNDC5, CD79B, CRB3, BBOX1, WDR90, ATP5PB, ARPIN, FGF4, UNC13C, SYNPO2L, FRMD1, LMO1, HSD3B7, SCNN1G, R3HDML, PFKFB1, KIAA2012, GLIS3, MAST2, SHISA7, CRB1, RAI2, CFAP100, ACP3, SCN4B,
ZNF385D, CMKLR1, PLEK2, RGS22, INSYN1, GAS7, PCDHB12, LBHD1, CFAP74, YES1, CDH6, SYTL3, TRAM1L1, NCOA1, PRSS51, PSORS1C2, TMEM163, HSD17B1, TMEM132D, CD52, DONSON, FRS3, PRSS16, MMP9, SH3BP5,
POPDC1, RDH12, SSPN, CD247, SGSH, MLH3, AIM2, OTUD5, CNOT12, RSL24D1, HECTD3, PINLYP, C5orf22, TMEM187, ADAM32, TMBIM6, CCDC169, PIH1D1, MICU2, ERBB2, PDE1C, BICDL1, AGAP6, U2AF2, ATP8B2,
APH1A, BLOC1S6, MTFMT, HEG1, CD99, RBMS3, H2AC14, NME3, CACHD1, MTCL1, GTF2H1, MAOA, BSCL2, PACSIN2, COL4A1, FARS2, SPG11, ALKBH2, COPS9, ZNRF2, ATP6AP1, ARL8B, VRK1, PSMD1, TTC13,
TRIP12, DIP2B, TTC32, SLC26A2, EIF4EBP3, CHRNA3, SNCG, NYNRIN, TCEANC2, TMEM9, SH3BP2, MRPS23, HAUS5, DPYSL4, PCDHGB6, CSRNP1, MAP10, CPTP
